Organism: Homo sapiens
Source: Enrichr library LINCS L1000 Chem Pert Consensus Sigs
Set type: genes differentially expressed after treatment with a drug or compound
Resource: https://maayanlab.cloud/sigcom-lincs/#/Download

Up-regulated or higher (246):
NUSAP1 SCGB1A1 SPARCL1 LTBP1 TMSB15A ANXA4 S100A9 CYB5A STT3A CYP4B1 C7 WASF1 SLC25A14 SMYD2 LMO4 PGC CES1 CLU TBC1D8 CYCS CD200 MDK KAZN JAG1 PLA1A
LTBP2 APOA2 COMT ENC1 FGA EFHD1 RRAGD ADGRF5 ELF5 FXYD3 CSTA KRT23 ALCAM EZR STEAP3 HS3ST1 PEG3 MEF2C SLC25A5 HSD17B2 RBM7 EHD4 MYB GCHFR PROM1
DEFA4 MYRF GREB1 CPB2 FGG GPX7 PLK2 UFD1 AMIGO2 TACSTD2 MAMLD1 GCH1 F2R GABRP IL1R1 MYC RBBP8 CST3 SFTPD ADIRF AP1S1 LPAR2 GPR161 PODXL ICA1
EMX2 CD9 PPP1R3C PDE10A ZCCHC14 ZNF652 AHR F2RL1 OFD1 TGM2 SORL1 MYH11 DLK1 TSPAN31 RASSF2 MMP10 ARG1 RDX DKK1 CITED2 UBL3 RNASET2 RAB13 RPL13 RSL24D1
LYZ FILIP1L PPP1CB CLEC11A RPS5 SCGB2A1 LMNB1 TMEM45A TSPAN8 NCAM1 USP13 AFP IGFBP1 ELANE UPK1A APOB RNASE3 SMC1A PTPN14 ADGRG6 FXYD6 KRT19 BIK TFRC TCF21
SINHCAF RNASE2 CASP2 RAP2C UGCG RSL1D1 USP7 MEIS1 FHOD3 HIGD2A WSB2 ALB MS4A3 ASPN CRISP3 CDC42 CTNNB1 F13A1 IRS1 PCSK6 RGCC SCAF8 PRPS2 GULP1 PRTN3
F5 RPL29 EPCAM BTG3 PSCA MGP EIF2S3 CDC42SE1 APOH TUBB KMO CRP SLPI TMEM123 LMO2 EPAS1 MECOM HOXA10 CTSG SPRR3 IL20RA S100P KRT7 LBP AZU1
GTF2H3 HPGD STAR DEFB1 CEP57 ARPC3 COL10A1 SHROOM2 PLEKHF2 B3GNT2 FCN3 DST VAMP8 KCNS3 FABP6 SERPINF1 AHSG FOSB MUC16 TFF2 CTPS2 TNFSF10 RBM3 UBE2G2 DRC9
APOA1 UPK1B LOXL1 ORM1 ANXA10 HOMER1 COQ8A CP RAMP1 CLDN1 TBX2 PDCD4 SFTPC APOC3 WT1 ACSL5 GSDME MYO5C GPRC5B MLF1 HSPA8 AREG MMP7 VAT1 BICD1
CTSH RRM2 S100A8 PDLIM5 PDP1 PPID ALDH5A1 TFPI DHRS2 ENPP1 MTCL1 IGFBP2 ADGRG2 INPP5A STK26 LIMS1 KRT18 PFN2 TOP2B SPAG6 MPO

Down-regulated or lower (248):
ABCA2, ABCA8, ACAA2, ACO1, ADCY7, ADIPOQ, ADM, ALG8, ANGPTL4, ANK2, AOC1, AQP3, ARHGAP6, ARMCX3, ASPA, ATF3, ATP1A2, BBOX1, BCL11B, BRD4, BTN3A3, CALCA, CALML3, CASP1, CASP10,
CASP7, CCDC86, CCN3, CCND2, CCR1, CCR2, CD1D, CD2, CD247, CD27, CD36, CD8A, CD96, CDA, CDC25B, CEACAM5, CEBPB, CEMIP, CES2, CHAC1, CHL1, CHST2, CITED1, CLCA1, CLEC4A,
COL16A1, COL3A1, COL9A3, COLEC12, COTL1, CPVL, CRABP2, CTSK, CX3CR1, CXCL1, CXCL11, CXCL12, CXCL14, CYP1B1, CYP26B1, CYTIP, DDIT3, DENND1B, DLD, DNAJA3, DNAJB9, DOCK10, DSC3, DSG1, EIF5,
EMP3, EPB41L3, EPHB2, ERLIN2, FBLN2, FBN2, FCGBP, FGFBP1, FGL2, FKBP11, FLRT3, FOXF1, FSTL1, FYB1, GABRE, GBP1, GNG11, GPA33, GPR171, GREM1, GRIA2, GSTA4, GZMA, GZMH, HERPUD1,
HEY1, HK2, HLA-DQA1, HMG20B, HMGCS1, HOXC10, HSDL2, HSPA5, HSPA9, IFITM1, IGFBP5, IGFBP6, IKZF1, IL11RA, IL16, IL17RB, IL2RG, IL32, IMPA2, INHBA, INSIG1, ITGAE, ITIH5, ITK, ITM2A,
JCHAIN, JPT1, JUND, KCNJ16, KCTD9, KRT1, KRT14, LAMA4, LAMB1, LEF1, LEFTY1, LGALS1, LGALS2, LGALS3BP, LGALS4, LIPG, LMO3, LPAR1, LPAR6, LRP2, LRRC19, LRRN3, LSM5, LY96, MAFB,
MCOLN1, MCTP2, MEOX2, MINK1, MKNK1, MKNK2, MMP3, MUC2, MZB1, NAMPT, NDRG1, NEFH, NEFM, NELL2, NPTX1, NR3C1, NRG1, NRIP3, NSMF, NTRK2, NUP85, OLFM4, P2RX5, PAK1, PCK1,
PCSK1, PCSK5, PDGFD, PDZK1IP1, PELI2, PGAM1, PGGHG, PHKA1, PIM2, PLA2G2A, PLAAT4, PLEKHB1, PLIN2, POLR2L, POU2AF1, PPFIA1, PPP2R5E, PSAT1, PTGS2, PUF60, RBM34, RCBTB2, REG1B, RET, RXRA,
S100A10, S100B, SALL1, SAMSN1, SATB2, SDCBP, SEL1L, SELENBP1, SERPINB2, SERPINE2, SH3BGRL3, SIRT3, SLC2A3, SLC3A2, SLC4A4, SLC7A7, SLC7A8, SLCO3A1, SOD3, SORD, SPINK4, SPOCK2, SRPK2, STEAP1B, SUCLA2,
SUPV3L1, TAC1, TBX3, TENM1, TENM3, TFF3, TIMP4, TMEM176A, TMEM176B, TNC, TNFRSF10B, TNFRSF25, TOM1L1, TRIP6, TRPM3, UCHL3, VAMP1, VEGFA, WDR7, WIPF1, XPO7, ZAP70, ZNF586

Gene list: 6-Benzylaminopurine
